Organism: Homo sapiens
Source: Harmonizome dataset LINCS L1000 CMAP Chemical Perturbation Consensus Signatures
Set type: small molecule perturbation
Association: gene-small molecule associations by differential expression of gene following small molecule perturbation
Measurement: gene expression by L1000 assay

Increased expression (9):
- ICAM1 (intercellular adhesion molecule 1)
- TRAPPC6A (trafficking protein particle complex subunit 6A)
- CDK6 (cyclin dependent kinase 6)
- NFKB2 (nuclear factor kappa B subunit 2)
- PROS1 (protein S)
- PPIB (peptidylprolyl isomerase B)
- UBE2A (ubiquitin conjugating enzyme E2 A)
- GALK2 (galactokinase 2)
- PCK2 (phosphoenolpyruvate carboxykinase 2, mitochondrial)

Decreased expression (2):
CDC42, HCRT

Gene set: monensin
